Organism: Homo sapiens
Source: Enrichr library LINCS L1000 Chem Pert
Set type: genes differentially expressed after treatment with a drug or compound
Resource: https://clue.io/

Up-regulated or higher (185):
ACADL, ACAT2, ACKR4, ACOX1, ADAMTS8, ADCYAP1, AGPAT1, AIRIM, AKAP1, ALAS1, ALDH7A1, AMZ2, ANKRD26, APBA1, APEH, APMAP, APOE, APOOL, AQP4, ARFGAP1, ARHGAP28, ARHGAP33, ARHGAP35, ARIH1, ARL4C,
ASGR2, ATAD2, ATP2B2, ATXN2L, AURKA, BAP1, BAX, BBX, BCL6, BCL7A, BEST2, BHMT2, BIRC5, BLNK, BLOC1S1, BMP10, BNIP3, BTBD7, C10orf95, C11orf71, C1orf35, C6orf62, CA12, CA5BP1, CACNA1D,
CACNB2, CAPN9, CARMIL1, CCDC144A, CCDC59, CCNA1, CCND2, CD164, CD44, CDC14B, CDK13, CDKN2A, CDO1, CEP85, CES2, CFH, CHCHD7, CIB2, CLDN15, CLEC4A, CMA1, CMPK1, CNOT3, COL18A1, COL1A1,
COL6A3, COPS7B, COPS8, COPZ2, CPN2, CPNE3, CREBL2, CREG1, CTRB2, CTSS, CYP51A1, DAG1, DDX42, DECR2, DHRS12, DICER1, DMWD, DNAH3, DNASE1L2, DNASE1L3, DOCK2, DPM2, DR1, DRD1, DSN1,
DYNLL1, DYRK1A, DYRK2, EDEM3, EI24, EIF2D, EN1, ENPP1, EPOR, ERBB3, ESRRA, ETV5, FAM131B, FAM174C, FBXO24, GADD45A, GINS3, GNAI3, GOLGA1, GP9, GRTP1, GTF2H3, GZMK, HAB1, HESX1,
HFE, HLA-DRA, HMBS, HMOX2, HOMER3, HTR5A, IFI44L, IGFBP1, IGHM, IKBKB, IL27RA, ITGA10, ITPK1, ITPR2, KDM6A, KIF18B, KYAT3, LAMA3, LEPR, LIMCH1, LOC220594, MAP3K4, MCOLN1, MEAK7, MELK,
MMP1, MTF2, NRG1, NSG2, PAGR1, PDE4A, PLS1, PLXND1, PPP2R2D, PPP2R5D, PRCP, PRKCQ, PRPF4, PTK2B, PTMA, PTPN21, PTPRF, RAB3GAP2, REX1BD, SLC14A2, SLC17A7, SLC27A3, TBC1D9B, TBXA2R, TCF3,
TEDC2, TLL2, TNFRSF25, TRIM2, UTP14A, WWC2, ZNF586, ZNF821, ZNF862, ZNF91

Down-regulated or lower (106):
ACSL5, ACTN4, ACTR2, ADSL, AGER, ALX3, APOBEC3G, ARAP2, ARFRP1, ARHGAP32, ARHGAP33, ARHGEF7, ARID5B, ARL4A, ATG12, ATP2C1, B3GALT1, BFSP1, BMP4, BMP7, BPHL, BTG3, CALB2, CALY, CASP3,
CCNT2, CD55, CDC14A, CDK5RAP3, CHD3, CHPT1, CLEC7A, CMKLR1, COBLL1, COL11A1, COL16A1, CRHR2, CSPG5, CTNND1, CTRL, CUL9, CYB5B, CYP1A1, CYP2A7P1, DAXX, DBP, DEFB1, DKK3, DMAC2L, DNAH17,
DNAJC4, DNAJC6, DSP, EIF5A, ELK4, EP300, ERLIN1, EXOSC4, FERMT2, FGA, GAL, GNPDA1, GPAA1, GPR137, HBB, HLA-DMA, HMG20B, HOXB8, HSPB1, IGF1R, JADE2, JMJD6, KBTBD2, KCNA6, KNG1,
KRTAP2-4, LAMB3, LINC01565, METRN, MPP3, NPR2, NRIP3, NRP2, NTRK2, NUSAP1, OXA1L, P3H2, PPID, PPM1H, PRDX6, PRR15L, PTGDR, PTPN13, PTPRF, REEP5, RFX5, SGF29, SMNDC1, STXBP1, TALDO1,
TANC2, TBC1D1, TBC1D9, TMCO1, TSPAN3, XPNPEP1

Set: CPC006 A673 6H-trichostatin a-10.0
